BRD-K73202406
Homo sapiens, Harmonizome dataset LINCS L1000 CMAP Chemical Perturbation Consensus Signatures

Set type: small molecule perturbation
Association: gene-small molecule associations by differential expression of gene following small molecule perturbation
Measurement: gene expression by L1000 assay

Increased expression (43):
ELOVL6, TOPBP1, NPTXR, CDC42, SLC35E1, RUVBL1, SLC1A4, B3GALNT1, BTK, PRNP, PCYT1A, GP2, OBSL1, RASSF2, GPR22, TNS1, SLC25A36, BIRC2, RNF125, FILIP1L, FAM131B, NCK1, PPP2R3A, METRN, FPGS,
SFI1, SPINT2, DENND3, ASH1L, BRINP2, ADGRG6, PPFIA2, ARID3A, RALB, EFNA5, SLFN12, ZMYND11, CNTRL, MAPK8, OSGIN2, ADAM20, OLR1, COPB2

Decreased expression (59):
PXMP2, SQSTM1, CHMP4A, GALNT8, A1CF, ENOPH1, PLCB3, PSMD4, PAN2, CDK5RAP3, SERPINC1, F13B, SDR39U1, BCCIP, ABCB4, BAAT, CLDN15, CFHR2, F9, RPL39, HMGCS2, CYP3A5, ADH1A, POLR1D, ADH1C,
SLC38A4, MT1X, LRCH4, OTC, TMEM106C, UGT2B15, ITIH1, AMBP, GJB1, ANG, MTNR1A, APOH, OR7E24, PLS1, SAFB2, CFHR5, C1orf35, CYP3A4, HSD17B10, FMO3, ABCA5, VTN, APOC3, NPC2, TTR,
SNHG32, HPX, RAP1GDS1, AKR1C4, WDR59, OXA1L, ATP5MC2, DNMBP, RPA3
